Bergenin_A-427
Homo sapiens, Harmonizome dataset Tahoe Therapeutics Tahoe 100M Perturbation Atlas

Bergenin perturbation in A-427 cell line (Tahoe Therapeutics)

Set type: drug perturbation
Association: gene-drug perturbation associations by differential expression of gene following drug perturbation
Measurement: gene expression by RNA-seq

Increased expression (100):
TMEM41B VIM RPS12 ACTG1 TPT1 SEMA3A JMJD1C SMURF2 RPS2 RAB7A EHBP1 NAP1L1 BIRC2 PITPNC1 MTAP DCBLD2 HMGA2 MYL12A SERPINB2 EDARADD ASPH RPL26 TAS2R14 NHSL1 RRM2
MYL12B RPL4 SCD HSP90B1 CAVIN1 TM4SF1 RPL37A PDE4B NR2F1 XPOT RTN4 NAV3 KPNB1 SRGAP1 RPL27 UBE2D3 BCHE RPS3 PGK1 OSMR PDE4D PRDX1 TFPI RPL37 ATF4
AREG ANK2 PSMB1 TRMT112 CUX1 PTMA ENO1 EZR NPM1 AKAP12 GCG EEF1B2 RIMS2 AGAP1 NPC1 CUBN IFIH1 ANKS1B BLZF1 CENPF ITGB1 FOSL1 SPATS2 CDC42BPA KLF6
RPS17 GREM1 TPM3 SERPINE1 CANX RPS8 DUSP6 RPL12 RPS7 FEZ2 PRH1 RABGEF1 OCIAD1 THSD4 B3GNT5 RSL1D1 PTPRD MTHFD1L PCCA SESN2 NABP1 RANBP17 DOCK1 OR51B5 EIF3I

Decreased expression (100):
PABPC1, TMSB10, ALDH1A1, HNRNPA2B1, FXR1, TENM3, DST, MDM2, CELF2, HSPD1, HSP90AA1, ATP5F1B, SYT1, PFN1, ERBB4, ROBO2, YBX1, HSP90AB1, GSK3B, PCBP2, PTMS, ADGRG6, CPOX, LOC112694756, EIF4G1,
NF1, EEF2, HMGA1, MED13L, GAPDH, EEF1G, POTEF, LRPPRC, BIRC6, PPP6R3, ECT2, PRRC2C, XPO1, CNOT1, FBXO11, EIF4A2, LDHB, DKK1, CDK6, HNRNPU, BPTF, MGAT4C, HERC4, WNK1, ZNF207,
NLGN1, MATR3, ARID4B, CNRIP1, NFAT5, EDN1, CCDC88A, CCNL1, POLR2A, NDUFV2, EPHA6, IGF2BP3, USP34, CRISPLD1, ZSWIM6, RPS6, PHLDA1, BIRC3, ARHGAP12, SETD5, U2SURP, HSPB1, CCT6A, CXADR, RB1CC1,
RPS19, PRKCI, TMEM131, MED13, ROCK1, TAX1BP1, HNRNPA1, ACTR2, SPAG9, SMC4, SRRM2, TBK1, AKAP9, KLHL24, SEPTIN7, SLC38A2, MKLN1, PJA2, TEAD1, CBX3, POU2F1, VTI1A, KMT2E, CCT4, DSCAM
